Gene set: cetuximab DB00002 human GSE61495 sample 3133
Species: Homo sapiens
Database: Enrichr library Drug Perturbations from GEO
Study: GSE61495
Set type: genes differentially expressed after treatment with a drug or compound
Resource: http://www.ncbi.nlm.nih.gov/geo/

Up-regulated or higher (321):
INPP1 HLA-DRA CIRBP SLC15A3 TM7SF2 IFI44L HTATIP2 FTH1 H3-3B LOC115110 SLC25A28 EFNA1 ACOT13 SAMD9L GPX2 SLC31A2 CLDN7 ABCC10 AOPEP SERPINA3 VPS39 LUM EML2 HLA-DMB TNFSF10
SPAG7 HES2 LYPD6B WBP2 IFIT3 IFI6 CASTOR3P MSRB1 TRA2A H2BC21 SMO NMT1 MVD PARP10 RTP4 CDA IFIT2 NAGK NBL1 SLC43A2 GABRE LAP3 SGK1 NEU1 GCNT3
S100A7A NADSYN1 ZBED1 PTGES RAB17 PIK3IP1 HINT2 EDN1 LINC01451 CORO1B LCN2 GPNMB C1S MX2 VAMP8 ACE2 GPS2 IFI30 MAP2K2 EPSTI1 SAA4 XIST GPR15LG UBE2L6 SYTL3
CDK9 PSMB10 RIGI CUEDC1 RHOV ELF3 PLAAT4 NMI RIPK4 PGD H2BC8 SLC39A2 ATCAY CFLAR TRAFD1 PRICKLE1 MMP7 IFI35 UFC1 TRAPPC6A LOC100128288 IGFBP7 GBP2 SLC25A23 ZNFX1
H2BC12 H2AJ S100A7 IRF7 IFIT1 GSTT1 NCOA7 H2AC20 TAX1BP3 STAT2 REX1BD CCL2 PSMB8 PRR5-ARHGAP8 CAVIN3 ATP6V1B1 GBP4 DHX58 RDH10 CXCL10 IDH1 WNT4 SOX18 ALDH3A1 CDIPT
BIRC3 STARD5 PNPLA2 NFE2L1 CCL20 MED25 WHR1 TNIP1 COMTD1 LSS STAT1 XAF1 GM2A LAMTOR4 PTGES3L-AARSD1 CGN TRIM26 MIR617 HSD17B7 TMEM125 PPP1R7 H2AC6 CCDC28A RABAC1 ADA
WFDC2 H3C7 FBXO32 TNFAIP2 PARP9 ECH1 OAS1 IKBKE OLR1 TRIM29 PLAU H4C14 PRRG2 EXOC3 MT1M MVP OAS2 RPL35 IFITM2 LAMP3 CD74 PYCARD NXPE1 HLA-DMA PGGHG
KMO CDC42EP3 OVOL2 TMEM219 TRIM22 SC5D DGLUCY MMP10 TMPRSS2 SAT1 CCDC24 NFKBIA SCO2 ADRB2 ISG15 ZNF219 NPIPB5 MMP13 BRI3 CTSA USE1 HLA-F CFB MPPE1 ACP2
KRT1 FMC1 MGC72080 MDP1 PDZK1IP1 BBOX1 UBA7 GBP1 ATP1B1 DHRS3 APBB3 H3C10 NR1H2 NDRG2 ZNF812P SAA1 JADE2 LYN MIR205 RSAD2 SOD2 DHCR7 IFITM1 PDLIM1 LOXL4
IRF9 TMEM184B WIPI1 LOC100419583 SERPINB13 HMGCS1 SIX5 VMA22 TRIM55 PINK1 CMKLR2 BMS1P1 CYB561A3 RBCK1 RAB26 H1-2 CLIC3 KLF6 CXCL1 SLC47A2 PARP14 LY6E PPCDC KRT15 H4C8
RRAS HLA-B NUPR1 DRAM1 TENT5B CRB3 H2AC19 CDK2AP2 SQSTM1 OPTN MX1 CEBPD CTSD TRIM21 ISG20 RNY4 PRODH NREP MYDGF KCNJ2 NARF TMEM140 PSMB9 PHPT1 SNORA12
EXOC3L4 TMEM238 SUPT5H TMEM37 IGFBP6 H2AC18 GABARAPL1 IL6 WFDC5 ZC3H12A STAT5A TNF EIF3G CAMK2A LGALS3BP FBRS KYNU CYB5D2 H2BC5 TRIM25 CAPNS1 LAMB2 SCAMP5 RBM42 FXYD3
FTH1P3 PLSCR1 FOXA1 DUSP14 ANTKMT LRRC37BP1 PARP12 CDKN2B CXCL2 CCN1 GOLGA6L6 CST3 SHFL BMP2 CLN3 NPL HERC6 HLA-H THAP8 SLC25A37 SGSM2

Down-regulated or lower (279):
EXOSC8, GART, SUZ12, DUSP6, ZBED2, NOP56, IARS2, PPP1R3C, RMI2, ADO, RNASEH2B, CDT1, EFNB2, ATL2, RABEPK, CEP20, PNP, DEK, TIPIN, SRPK1, F3, ACER3, PPP3R1, PUS7, FOXN2,
PTPN11, TPBG, CDC7, SNORD36A, NOLC1, ERRFI1, ABCE1, PRPS2, SLC20A1, CTPS1, CDR2, MYC, CTCFL, FOSL1, PRKDC, LRP8, NOC3L, EXOSC9, ACTL6A, CHD1, ARRDC4, TOMM40, CEBPZ, PFAS, RFC3,
RFC4, NUP205, ENOPH1, UBA2, ISOC1, ABCB10, E2F7, TEX30, MCM2, GNG12, RABEP1, PRIM1, HSPH1, NUP153, XPOT, ABCD3, FGFBP1, CSE1L, UCHL5, TGFA, CDCA7, TMEM209, ITGA5, FKBP4, ENO2,
PNO1, PPRC1, CNN3, DLG1, WDR12, CA6, GUF1, HNRNPAB, LOC644936, HSPA8, RAPGEF4, STMN3, CYP26B1, FSCN1, BCAT1, TCP1, UHRF1, NT5E, FOXD1, MTAP, MCM4, SERPINB5, SPRR1A, CTXN1, CMSS1,
ANLN, MCM10, UAP1, PPAT, LINC02914, MYEOV, HK2, AZIN1, TFDP1, FAM216A, ADCY3, DAAM1, FLJ43681, KTN1, CTNNAL1, TOMM5, SMC3, TNFRSF12A, FLJ41455, COPRS, TAF4, LYAR, RPL29, NT5DC2, HNRNPA0,
NCAPG, DONSON, MALL, RFWD3, SPRED1, CDC45, GJB6, POLA2, GEMIN4, GLO1, MAK16, FIRRM, TMEM154, CEP78, MTREX, ALDH1A3, BRIX1, FOS, UBE2T, HLTF, GJB2, SOWAHC, DKC1, MCM6, NDRG1,
VEGFA, UBA6, DNMT1, CAMSAP2, STK39, CCND1, SH3GL1, STIL, EPHB4, PTPN12, PALS2, RPS7, SLBP, PTPRZ1, PAQR4, RRM2, ABCC3, NUP107, CDCA5, NCKAP1, OXR1, SLC4A7, SLC2A1, LDHB, DDX21,
IRX2, ADORA2B, GMNN, DARS2, DUSP5, CDK1, MMD, KIF14, DSCC1, POLQ, MSH6, MTARC1, UTP18, PLEK2, MIR639, UTP11, BTAF1, NETO2, ATAD1, TOPBP1, SLCO4A1, YEATS4, SNORA18, CD44, TRIP13,
NSMF, ADISSP, CENPK, TMEM158, GINS2, BOP1, PAICS, CA9, RPL21, DBIL5P, PBX3, ACTN1, P2RY12, CCT6A, TRIB1, CWC27, DNAJC2, SLFN11, GTPBP4, NEMP1, PTGES3, SNX5, SMARCC1, SNORA61, NUP160,
PECAM1, NAE1, RAD51AP1, KRTDAP, U2SURP, DRC8, ECT2, NARS1, HBEGF, BNIP3, AGO2, MCM3, DHX15, CHSY1, KIF20B, DCBLD2, TUBB6, CKAP2L, CHAF1B, MNAT1, EIF3A, TRA2B, ATAD2, ATP5F1C, EGR1,
GGCT, FRG1, FOSB, FLNB, PLK4, DDIAS, POLE2, DNAJC9, TTF2, NAA50, DTL, PRMT3, APCDD1L, KNTC1, MTHFD2, GMPS, MCM5, SLC38A2, IL1A, HPRT1, CPOX, USP27X, MIR548O, MAP6D1, STAMBPL1,
BARD1, PTHLH, PDXP, LSM2
